Organism: Homo sapiens
Source: BioGRID ORCS
Library: Brunello (human) (CRISPRn, knockout, Cas9)
Format: Pool, positive selection
Genes scored: 19115
Analysis: MaGeCK
Hit criterion: Score.1 (FDR) < 0.25
Study: Grodzki M (2022), PMID 35086559

Hits (41):
- LYSET (lysosomal enzyme trafficking factor): FDR 0.00165
- TP53 (tumor protein p53): FDR 0.00165
- EDC4 (enhancer of mRNA decapping 4): FDR 0.00165
- Non-Targeting: FDR 0.00371
- TLNRD1 (talin rod domain containing 1): FDR 0.00495
- ERICH6B (glutamate rich 6B): FDR 0.00743
- SLC33A1 (solute carrier family 33 member 1): FDR 0.00919
- SLC30A1 (solute carrier family 30 member 1): FDR 0.0105
- DISP2 (dispatched RND transporter family member 2): FDR 0.0309
- TBC1D7 (TBC1 domain family member 7): FDR 0.0309
- PDIA6 (protein disulfide isomerase family A member 6): FDR 0.0309
- NAGPA (N-acetylglucosamine-1-phosphodiester alpha-N-acetylglucosaminidase): FDR 0.0309
- ITFG2 (integrin alpha FG-GAP repeat containing 2): FDR 0.0423
- GUCY2D (guanylate cyclase 2D, retinal): FDR 0.0795
- DDIT4 (DNA damage inducible transcript 4): FDR 0.0795
- BAX (BCL2 associated X, apoptosis regulator): FDR 0.0795
- ALG5 (ALG5 dolichyl-phosphate beta-glucosyltransferase): FDR 0.0812
- KRTAP10-4 (keratin associated protein 10-4): FDR 0.0905
- ERGIC3 (ERGIC and golgi 3): FDR 0.0915
- CDKN2A (cyclin dependent kinase inhibitor 2A): FDR 0.108
- ZDHHC5 (zDHHC palmitoyltransferase 5): FDR 0.141
- TSC2 (TSC complex subunit 2): FDR 0.145
- DNM2 (dynamin 2): FDR 0.163
- NTSR1 (neurotensin receptor 1): FDR 0.18
- URAD (ureidoimidazoline (2-oxo-4-hydroxy-4-carboxy-5-) decarboxylase): FDR 0.18
- INTS6 (integrator complex subunit 6): FDR 0.18
- SOCS7 (suppressor of cytokine signaling 7): FDR 0.18
- CHST12 (carbohydrate sulfotransferase 12): FDR 0.215
- ODAM (odontogenic, ameloblast associated): FDR 0.215
- WDR35 (WD repeat domain 35): FDR 0.218
- CCDC28A (coiled-coil domain containing 28A): FDR 0.218
- ANKFY1 (ankyrin repeat and FYVE domain containing 1): FDR 0.219
- CAV3 (caveolin 3): FDR 0.219
- KRTAP22-2 (keratin associated protein 22-2): FDR 0.219
- FBXW10 (F-box and WD repeat domain containing 10): FDR 0.219
- PKHD1L1 (PKHD1 like 1): FDR 0.219
- NTN1 (netrin 1): FDR 0.219
- INTS12 (integrator complex subunit 12): FDR 0.234
- RAB1B (RAB1B, member RAS oncogene family): FDR 0.234
- PIK3AP1 (phosphoinositide-3-kinase adaptor protein 1): FDR 0.237
- DECR1 (2,4-dienoyl-CoA reductase 1): FDR 0.237

Screen: Increased resistance to virus in HEK293T/ACE2, Virus: SARS-CoV-2 (Strain UF-1) 0.01 MOI
A genome-wide CRISPR screen was carried out in HEK293T-hACE2 cells to identify host factors required for SARS-CoV-2 infection.|(File 6 HEK SARS_Reinfection_ext_0.01: MAGeCK HEK293T-Ace2 SARS-CoV-2 Low MOI 0.01 re-infection extended day 10 (d 23 total))
Cells: HEK293T/ACE2 (Embryonic Kidney Cell Line)
Setup: Virus Exposure, 23 Days, Virus: SARS-CoV-2 (Strain UF-1) 0.01 MOI
Phenotype: response to virus
